Organism: Homo sapiens
Source: Enrichr library Table Mining of CRISPR Studies
Set type: hits from tables of published CRISPR screens

Genes (11):
- ADA (adenosine deaminase)
- AK2 (adenylate kinase 2)
- CD3D (CD3 delta subunit of T-cell receptor complex)
- CD3E (CD3 epsilon subunit of T-cell receptor complex)
- CD3G (CD3 gamma subunit of T-cell receptor complex)
- CORO1A (coronin 1A)
- DCLRE1C (DNA cross-link repair 1C)
- IL2RG (interleukin 2 receptor subunit gamma)
- JAK3 (Janus kinase 3)
- PTPRC (protein tyrosine phosphatase receptor type C)
- RMRP (RNA component of mitochondrial RNA processing endoribonuclease)

Gene list: Scid immunophenotype classification based, PMC6889892 (Table1)
Study: PMC6889892
